Gene set: BRD-K67870070_-666_HT29_6.0_h_10.0_um
Species: Homo sapiens
Database: Harmonizome dataset LINCS L1000 CMAP Signatures of Differentially Expressed Genes for Small Molecules
Set type: small molecule perturbation
Association: gene-small molecule associations by differential expression of gene following small molecule perturbation
Measurement: gene expression by L1000 assay

Increased expression (66):
1060P11.3 ABLIM1 ACOT9 ANXA1 ANXA2P2 ANXA3 ARPP19 ATF3 CAB39 CD58 CDKN1A CYP51A1 DUSP14 DUSP3 DUSP5 ELK3 EMP1 EZR F3 FABP4 FABP5 FHL2 FKBP1B FLNA FOSL1
GLS GPRC5A HMGCS1 IDI1 ILK INHBB INSIG1 KLF6 KRT6B LDLR LMO2 MAFF MSMO1 OGFRL1 PDE2A PLAT PLAU PPARD RHOB RRAS2 S100A10 SAT1 SFN SMS SMURF2
SOX9 SWAP70 TACSTD2 TGFA TICAM1 TJP1 TM4SF1 TNFRSF12A TPM1 TRIO TSPAN1 TSPAN4 TUBB2A TUFT1 VIM YWHAH

Decreased expression (21):
PSRC1, MAN1C1, ALDH5A1, H2BC12L, CHI3L1, MAOB, PLA2G2A, CP, PCSK1, TPR, KIF20A, SERPINA1, IGHM, OBSL1, C14orf132, NEFH, HOXA10, ZIC1, S100P, MTSS1, PEG10
